# BRD-K83963101_MLN-8054_MCF7_24_h_0.04_um

Organism: Homo sapiens
Source: Harmonizome dataset LINCS L1000 CMAP Signatures of Differentially Expressed Genes for Small Molecules
Set type: small molecule perturbation
Association: gene-small molecule associations by differential expression of gene following small molecule perturbation
Measurement: gene expression by L1000 assay

Increased expression (45):
- 1060P11.3
- ACADVL (acyl-CoA dehydrogenase very long chain)
- ACSL1 (acyl-CoA synthetase long chain family member 1)
- ADAMTS1 (ADAM metallopeptidase with thrombospondin type 1 motif 1)
- ADAMTS5 (ADAM metallopeptidase with thrombospondin type 1 motif 5)
- AQP3 (aquaporin 3 (Gill blood group))
- ARHGEF12 (Rho guanine nucleotide exchange factor 12)
- ASPH (aspartate beta-hydroxylase)
- AZGP1 (alpha-2-glycoprotein 1, zinc-binding)
- BASP1 (brain abundant membrane attached signal protein 1)
- CPM (carboxypeptidase M)
- CREB1 (cAMP responsive element binding protein 1)
- CTSZ (cathepsin Z)
- DACH1 (dachshund family transcription factor 1)
- DDX3Y (DEAD-box helicase 3 Y-linked)
- DST (dystonin)
- EIF1AY (eukaryotic translation initiation factor 1A Y-linked)
- FBN2 (fibrillin 2)
- FHL1 (four and a half LIM domains 1)
- FKBP11 (FKBP prolyl isomerase 11)
- FZD7 (frizzled class receptor 7)
- G0S2 (G0/G1 switch 2)
- GCLC (glutamate-cysteine ligase catalytic subunit)
- GSN (gelsolin)
- HLA-B (major histocompatibility complex, class I, B)
- KRT14 (keratin 14)
- KRT6B (keratin 6B)
- LMO3 (LIM domain only 3)
- MFAP5 (microfibril associated protein 5)
- MVP (major vault protein)
- NPY (neuropeptide Y)
- OXTR (oxytocin receptor)
- PLP2 (proteolipid protein 2)
- SDC2 (syndecan 2)
- SERPINB5 (serpin family B member 5)
- SFRP1 (secreted frizzled related protein 1)
- SLC7A1 (solute carrier family 7 member 1)
- SOX11 (SRY-box transcription factor 11)
- STC2 (stanniocalcin 2)
- TCL1A (TCL1 family AKT coactivator A)
- TKT (transketolase)
- TOP1 (DNA topoisomerase I)
- VCAN (versican)
- ZMAT3 (zinc finger matrin-type 3)
- ZMYM2 (zinc finger MYM-type containing 2)

Decreased expression (24):
CYCS, IFIT1, NCK1, DLK1, SELENOW, GTPBP8, HINT1, TFPI, ADIRF, VDAC1, MAOB, SKP1, ADD3, PJA2, IFITM1, MYO5C, CLDN10, VCAM1, CRABP1, NVL, PXMP2, MPO, CLEC11A, CEACAM7
